Organism: Homo sapiens
Source: CM4AI KOLF21J CRISPRi Gene Perturbation Atlas, Harmonizome

Up-regulated genes (208):
SH2D5, ARAP3, GCKR, LTA4H, CNRIP1, LMOD3, GSG1L, LGR5, PLB1, DEPTOR, UCMA, ESPNL, KCNK9, USP4, MMP10, OR2AG2, EIF2AK1, ASIC4, CLCF1, VSTM2A, NOX3, MMP12, ACOT13, GNA15, SLC46A1,
PCDHGB3, PCDH19, TRAPPC14, DIAPH3, EPX, TPST2, TRPM5, ISLR, GKAP1, LRRC73, COL8A1, SVOP, APOL6, INSL6, LAMA4, LHFPL7, FAM151B, ADAM18, NR1H4, DLK1, STAT1, SH3BP2, PTPN11, TMEM87B, TMEM81,
MT1H, NTRK2, OAZ3, LTB4R2, TINCR, GYG2, TACR2, MAP3K19, TICAM1, IL11, DIO1, GCOM1, TNIP3, OCM, GC, AVP, PEAK3, MISP, UBQLN4, MYL5, COX8C, CIMIP6, SPG7, CYP2E1, PDE1A,
SLC22A16, DLX5, ENTPD8, PTPN6, CALHM2, CMTM2, EFCAB12, OR52J3, XYLT1, IRX3, MSC, REV1, SLITRK3, MOS, IRF8, PVRIG, ZC3H8, NELL1, CIMIP2A, CCDC38, DOC2B, CFAP74, CATSPERD, ZPLD1, RFPL2,
SPATA13, SPMIP11, MIXL1, ZNF3, KRT222, TMEM31, FFAR1, NRN1L, C5orf63, ZNF341, SLC12A7, PDE4DIP, SMCO3, ZNF831, SOCS4, MILR1, ACRBP, STX11, PDILT, CSAG3, ARHGEF18, CCDC170, ZNF729, PCDH20, RBM26,
GNGT2, TMPRSS11F, FAM120C, ANKRD62, ALLC, SPACDR, INMT, NPPC, IL17REL, PRMT3, ATXN7L2, ZNF345, GDNF, MRGPRX2, ZNF594, PCDHGA2, PLEKHA1, LMOD2, CFAP276, TM6SF1, KPNA6, PADI4, CTRL, MS4A1, DNAH2,
SPIN2A, AKR7L, HAPSTR2, COXFA4L2, LCP1, SIDT1, HSF4, MADCAM1, EMILIN3, OR56A4, SH2D6, ZNF667, TCAF2, FSBP, PCDHGA1, GIPC3, SLC16A2, RCCD1, LRRC74A, CD1C, SYCP1, GTF2H1, GCGR, ERICH5, RAB9A,
ULBP3, PKD2L1, ADAP2, TIPRL, RPGR, HLA-G, SHH, THEMIS, PSME4, LOC122526780, BTNL8, TMEM106C, AURKA, TMEM212, FGB, LGALS7B, PI16, MT1M, ALG3, HNF1B, CHAT, LCT, GYS2, OR10A2, LDLRAD4,
ZNF492, EIF4ENIF1, TMIGD3, CLEC6A, SYPL1, OR11A1, CRYBB3, CNR1

Silenced gene: RAB11FIP4
